CPC017 NPC 24H-cinobufagin-10.0
Homo sapiens, Enrichr library LINCS L1000 Chem Pert

Set type: genes differentially expressed after treatment with a drug or compound
Resource: https://clue.io/

Up-regulated or higher (103):
NPHS2, CTRB2, PTMA, CPED1, NSUN6, ZNRF4, AOX1, TMEM62, ATOSB, CYP51A1, SLC29A1, ATP2A3, SRC, CCR3, GAPDH, IGKC, SHTN1, CCND2, ANKRD10, KRT84, KIF15, AAGAB, KLK13, PAH, CYP2R1,
NR0B2, POU3F2, ITPR1, NR0B1, IFNGR1, SERPINA6, NPHS1, TBC1D1, LMO4, NUDT21, PLSCR2, MAP2K2, CCR1, RBMS1, PPAN, DKK3, AKIRIN2-AS1, RER1, NBR1, MATR3, CLCNKB, GNL3L, NEU2, KNG1, BAHCC1,
KCNS3, PRDM2, ABCA5, NPHP4, OSGIN1, BBIP1, L1CAM, NR4A2, ADRA2A, CCL25, RFX1, CTBP2, POLR1HASP, MEIS3P1, IL17RC, TNFRSF11B, ZP2, RASA1, KIF22, ZNF84, NCR3, PLXDC1, ANXA2P1, PIGF, COX7C,
ZNF10, ITGBL1, CCT6A, MT1G, DYNC1LI1, SLCO2B1, LIMCH1, LEPR, SQLE, ETF1, ANKRD2, ZNF839, CDKN2A, RASGRF1, NYX, NFIB, SMC1A, TAOK2, KLHL35, TFCP2, ABI2, ABCA6, KDM4B, CEP135, FOXM1,
NABP1, FBLN2, NRXN2

Down-regulated or lower (176):
ALDH4A1, KEAP1, EPHB3, EMC9, CLTCL1, AJAP1, CCL22, IL17RC, DOCK9, ABHD6, BDH1, CD7, CNPY2, HNRNPL, BNIP3L, CALR, CYP21A2, ASIC3, DNAJC1, CASP3, HIKESHI, ZMYM2, NAXD, POP4, CCN2,
TRAPPC13, RAB3A, CUL9, ITGB3, ATP5MJ, CALU, ATXN7L1, BLCAP, DOCK5, NR2F6, RSRP1, ATP6V1D, COBLL1, ST3GAL6, KIF18B, CD27, CACNA1I, GNB5, CCNT2, CADM4, RPL39L, BATF, CLCA2, HS2ST1, HAUS6,
CAMSAP1, AASDHPPT, CDC25A, COL10A1, CSPG5, GUK1, TSPAN4, EPX, ATG4A, CPLANE1, CDK2, KIFBP, ATP6V1C1, DTNB, PSMD2, RAI14, TGFBR2, SRC, MTFR1, PIN1, CYP1A1, ATP6V0A2, APOC4, ITM2B, NET1,
DDR1, SCP2, ARHGAP28, SKP1, PLSCR1, LINC03124, TPD52L2, APLNR, PGRMC1, DPYS, IKBKB, CENPN, RETREG2, COL11A2, ABCF3, EPAS1, CALM1, GAPDH, AMD1, STAT5B, FGA, PRKACA, EFCAB11, CTNNA1, PTK2,
PUF60, ARF5, BMP5, AKT1, JADE2, ALDH18A1, COASY, BFSP1, BARX2, NPBWR2, ASPH, DCTN3, CEBPE, IDH2, EPS8, DCAF11, HNRNPU, EEA1, EML3, ALAS1, DHRS2, COX11, CDKN2D, PMP22, KYAT3,
CASP7, CDC14A, BMP1, CBFA2T2, PMPCA, KPLCE, ADCY2, EGFR, GPRC5B, HFE, ELAC2, ENSA, DBT, CA12, GP2, PNLIPRP2, TEDC2, BCLAF1, CALM3, NTRK2, CDC42BPA, ADGRE3, GABPB1-IT1, CACNA1A, CNTNAP1,
CD55, RARB, HOXB6, DNAJC9, CENPC, BCAT2, ABL1, ARHGAP35, HIF3A, LINC00652, CHKA, ABAT, CDS1, CRK, CRYBB1, COL18A1, TRIB1, CD3E, SCAND1, NAV2, PIP4K2B, FAXDC2, SLC25A16, UBE3B, IPO9,
BID
